# Hl-60 Following Different Compounds GSE124422 2

Organism: Homo sapiens
Source: Enrichr library RNAseq Automatic GEO Signatures Human
Set type: genes differentially expressed between conditions of a GEO RNA-seq study

Up-regulated or higher (250):
RP11-295P9.13 KLLN SLC25A15 FBXW4 BRMS1 RP11-536C10.3 RP11-1277A3.2 ZNF236 TBC1D4 LA16C-431H6.6 ZNF490 ZNF503 SMG1P5 CCL16 RP11-33O4.2 FSTL3 NUPR1 RP11-45M22.4 FRG1BP SGPL1 SMARCD3 ZC3H12D AC125232.1 FBXW9 MARCHF2
ZSCAN12 AC004453.8 EEF1A1P1 H2BC20P RBM47 C1QL3 CDK3 AC002310.11 ALG1 SOX6 EEF1A1P25 SLC26A10P WASL PKD1L2 ZSWIM9 MSANTD2 GNRHR2P1 CENPS LYPD5 RUMY2 RFTN2 IGSF6 MAGI3 RP11-1212A22.1 CHKB-CPT1B
SLC37A3 TSSC2 PDCD5 SLC27A5 NDST2 LIPT2 AC013264.1 RP3-337H4.6 CDKL3 MICALL2 RASGRP3 RIMBP3C RP11-465B22.3 TMEM94 FAM86DP ZDHHC24 GPKOW GTF2IRD2B ASB16 PANO1 P2RX5 RPL13AP5 RP11-864I4.1 SMPDL3A PKIG
GTF2H2B RPL10P15 OSBPL11 SCAND1 STON1 ZNF322 RP11-1070B7.3 NCF1 LZTR1 KCNN2 GSN RP11-762I7.5 GPR65 NPIPA2 ALKBH6 TBC1D3E CCL20 DOT1L CTD-2561J22.2 MAP3K14 RUNX1T1 PPP1R21 FBXO27 HDAC7 SLC26A7
AC090498.1 H4C9 KMO GATD3 DTX2P1 TRGV4 SENP3-EIF4A1 DDR2 GTF2IP12 NECAB3 ZNF774 ZNF653 ZBTB47 STAMBPL1 TPGS1 FAM193A TCEA1P2 ZNHIT2 EEF1B2P6 TTC28 RGPD5 SSC4D DDT RPS7P4 PARD6A
ZNF777 ZSCAN16 SPIN2A KCTD5 FLT4 CTD-2576F9.1 RP11-347C12.1 BCKDHA STX16-NPEPL1 RGPD2 OLR1 ABHD17A TLR8 INPP1 SWT1 KIAA0513 QTRT2 EXPH5 EVI2B RP11-163E9.2 FRS3 AC241585.1 PCED1B OTUB2 AC026248.1
RP11-390K5.1 CFAP184 SHLD2P1 EEF1A1P9 TESK2 RP11-552F3.12 RP11-435I10.4 AC006014.7 ITIH5 LOC102724560 RP11-681N23.1 CBLB MARVELD2 KCNA7 MAGI2 DEPDC4 PRRT3 SPECC1L-ADORA2A NBPF10 RAD54L2 CTAGE7P ZC3H4 SACK1H RP11-583F2.1 RAP2A
H2BC15 FAABTP IGSF8 PANK2 ZNF414 GTF2E2 ZNF580 CCDC85B LRRK2 ZNF91 TBX19 MKRN1 SERTAD1 ATP8B3 NR2F6 CTD-2319I12.10 GAB2 GEMIN2 SIRPB2 TIMM50 FBRSL1 PTPRB LA16C-306E5.2 RAB11B SLX1B
TLNRD1 PMS2P1 TULP3 XKR9 OSCAR FUCA1 LPO GFI1 WWP2 STXBP2 C1QTNF3-AMACR KDM8 PPAN-P2RY11 LILRB3 DRAP1 NHLRC3 TMCO6 TAB2 PLAU RP11-291L22.9 POLL NBPF11 MTCO1P40 SLC7A6OS BICRA
GTF2H2C RP11-1070B7.2 AL109923.1 TMEM160 RHPN1 RPL14P1 CCDC121 PSPC1P2 ZNF783 AC073333.1 C18orf32 RP11-137J7.3 SLC35F6 MEF2B MAML1 RP11-958N24.1 EIF2S2P4 GGA3 ACTA2 GMEB2 BARX1 MYCL FAAP20 COQ8B DOHH

Down-regulated or lower (250):
LRP11 LILRA6 DCHS1 AC017081.1 NICN1 TECRP1 CHD9 CD46 RPS7P14 FDXR RP11-468E2.2 ZFP30 SPTSSA BET1 RP11-244H3.4 PPP1R3F CEMP1 SHPRH GTF2IP13 NDUFC2-KCTD14 ARPC4-TTLL3 IFT38 BCL7B SPIRE1 PMFBP1
PPP1R14BP3 IGFBP4 HNRNPA1P16 TENT5C KLF10 LMO7 SLC4A1 EIF3CL SH2D4A KLF9 DYNC2H1 RP11-134F2.8 BPGM TSGA10 UBTD1 UPF2 NPIPB11 LAMC1 PRKAA1 RP11-574K11.31 ANKRD19P HMGB1P5 RP11-228M15.1 HCG27 BATF
BOLA2B AK4P1 LDHAP4 HNRNPA1L3 GOLGA8CP TRPS1 POLR2J4 AC092881.1 BDP1 RAD18 DPY19L1P1 SEPTIN14P19 ZNF813 NME1-NME2 RNPC3 RP11-259G18.3 POLR1G GLB1L AC243687.1 QTMAN TOB2P1 SOCS5 NCF1C LRRC2 LRRC37A4P
MANBAL TRIM37 KDM1B AC009487.6 MMP2 RP11-96O20.4 RP11-124L9.1 LY6G5C TRAF6 B4GAT1 AC083899.3 SPIN2B TMEM68 TMED7-TICAM2 PIK3C2A TLR2 ACBD3 NPIPB9 CSMD1 LA16C-60H5.7 CLDN15 ZFP1 NEGR1 MYH3 BCL2L2-PABPN1
AMACR FAM47E-STBD1 AL513122.1 AC104534.3 CTD-3214H19.4 CTD-2192J16.20 SPDYE10 FANCD2P2 INPP5A CFAP53 AC011330.5 SYNJ2BP-COX16 ZNF570 AMT VMA12 DENND4C ZSWIM6 SLC25A43 PDE4B P2RY1 H3P16 CTD-2583A14.10 ZFP91-CNTF SMN1 ZNF281
AL034550.1 YOD1 RP3-382I10.7 ZNF670-ZNF695 TNFRSF8 UQCRFS1P1 MXI1 NUDT17 HIVEP1 RGS5 SHB RP11-176H8.1 AC068533.7 ZNF302 STYXL1 PNPLA4 RGPD1 ABCA5 ZNF321P ICAM4 COL5A2 HINFP KLF3 TRHDE BOLA2
CSF1R TBC1D3 SLC41A3 CEP170P1 AMY1B FEM1B METRNL S1PR3 NHEJ1 NOTCH2NLA AC017081.3 PPIAP22 TPRA1 SMAD7 RP11-111K18.1 S100P RPL7P9 ZNF776 CBX2 CCHCR1 ZCCHC24 CLDN4 TWSG1 APOC2 CRISPLD2
DENND4A GNG10 REPS2 INTS6L ELAPOR1 ROM1 BORCS8-MEF2B RGMA GAS2L3 CELF6 ZNF416 LCLAT1 TMEM198 SPAG4 RP11-49K24.6 NBPF1 GTF2H2C_2 ACO1 AC009060.1 CCDC102B ZNF292 RP11-274B21.12 FBN2 PTPRG MROH8
ANKRD50 CPEB2 RP3-468K18.6 GPNMB BRWD1 AC009950.1 TNFAIP6 SMG1P2 CORO6 SUCNR1 PXMP4 CCN1 LCORL PCDHGA10 CTC-435M10.3 RFX2 FOXD4 OR7D2 ATIC SPSB2 MFSD2A RP11-61N20.3 CCNE2 XXBAC-BPG246D15.9 THOC2
TVP23C NBL1 KLHL31 SDHAF3 TMEM234 SYT15 RP11-550F7.1 NPHP3 SPIN4 CTD-2207O23.3 ZSCAN32 TBC1D3C LINS1 CATSPER2P1 PGBD4 DENND2D THSD7A LRRC1 TMOD1 RASAL2 CABYR SHLD2P3 RP11-20O24.1 H2BC19P RP5-1021I20.4

Study: GSE124422
